Set: cerulenin
Species: Homo sapiens
Database: Harmonizome dataset LINCS L1000 CMAP Chemical Perturbation Consensus Signatures
Description: An epoxydodecadienamide isolated from several species, including Acremonium, Acrocylindrum and Helicoceras. It inhibits the biosynthesis of several lipids by interfering with enzyme function. (Chemical Entities of Biological Interest Ontology, CHEBI_171741)
Set type: small molecule perturbation
Association: gene-small molecule associations by differential expression of gene following small molecule perturbation
Measurement: gene expression by L1000 assay

Increased expression (1):
HMOX1
